Set: YWHAQ
Species: Homo sapiens
Database: Harmonizome dataset CM4AI KOLF21J CRISPRi Gene Perturbation Atlas
Description: tyrosine 3-monooxygenase/tryptophan 5-monooxygenase activation protein, theta. This gene product belongs to the 14-3-3 family of proteins which mediate signal transduction by binding to phosphoserine-containing proteins. This highly conserved protein family is found in both plants and mammals, and this protein is 99% identical to the mouse and rat orthologs. This gene is upregulated in patients with amyotrophic lateral sclerosis. It contains in its 5' UTR a 6 bp tandem repeat sequence which is polymorphic, however, there is no correlation between the repeat number and the disease. [provided by RefSeq, Jul 2008] (NCBI Entrez Gene Database, 10971)
Set type: gene perturbation
Association: gene-gene perturbation associations by differential expression of gene A following perturbation of gene B
Measurement: gene expression by RNA-seq

Increased expression (229):
TPBGL, FOXA1, PKP1, SOX18, TCHH, SKOR2, PAX2, SIGLEC9, OLFM4, ADH1B, CD160, MAGEA8, TXNDC8, CD93, ASB15, ZNF503, COLEC10, ROBO4, LIPH, HPCAL4, IL22RA1, PLIN1, NEU4, DIRAS3, THEMIS,
ABCA4, ABCA6, SLC22A9, TDO2, EPHB3, CCDC87, IL23R, GPT, INTS9, PRSS41, PRDM13, GPR26, POSTN, ABCG5, ARRDC5, CLEC5A, LONRF2, LRRC63, DDX28, TAS2R13, OR5A2, HABP2, CATSPERT, EIF2S3B, RAX2,
VPS16, HTRA4, ELOVL3, STX1B, TAF9B, C1QTNF9B, ASB4, RAB6D, CCN6, PLPP4, CIROZ, CIMIP4, C17orf113, MINDY4B, ARMH2, CCDC197, GARIN6, SPDYE9, SOFU1, RDH8, GPR37L1, C1orf162, CXCL16, TMCO2, OR2AT4,
LGALS7B, FAM170A, RLBP1, TBX20, P2RY6, PDC, TLR6, SH3TC1, CLEC6A, CSAG2, TUBA4B, LRRC72, IL1RN, CELA2A, ATP2B3, CCR8, NPFF, TAS2R3, CD3G, AGXT2, ERICH6, MRLN, KCNK3, NPIPB15, LRRC32,
KRT14, IGLL1, SLC38A3, RAB27B, OR3A1, CEACAM16, SCGB1A1, TBC1D28, EPX, PSORS1C1, ADGRF4, CLUL1, CLDN34, EFCAB3, IL18, THBD, ANKS4B, SST, POU2AF1, ITGB2, ZC3H12D, TMEM207, SLC6A17, WFDC8, CLEC9A,
OR1M1, CDHR5, SERPINB2, MAT2A, AQP7, THTPA, FITM1, FUT3, PITX1, LHB, GOLGA8R, SPNS3, SLC36A3, TAS2R46, CFB, ACSM2B, LANCL1, CRTAM, STOML3, GALNT5, GOLGA8M, BTG4, TMPRSS12, GSTA2, PLA2G2C,
TSPAN19, SNTN, ESPNL, OR2H2, ADAM12, SMPD3, DIDO1, RSPH14, PTPN11, STRBP, HECTD2, DHX9, MCUB, SLC4A10, ARL6IP6, POLI, SLC13A3, EBNA1BP2, C3orf18, RANBP1, TSHR, TXN, SCAI, CACNA2D4, KCNK12,
ARID5A, DHRS2, SORL1, GTF3C2, RPL28, NOTCH2NLA, RPL13, ERV3-1-ZNF117, ZNF621, NFE2L2, UBE2Q1, TTC31, AOPEP, TFAM, RPL37A, PRR12, WDR1, NDUFAF1, GCSH, H2AX, GPR39, RRP1B, OXCT1, LYPLAL1, CNTN5,
RAC2, MAPK8IP2, NGFR, TRPA1, PNLDC1, DMRT1, ST8SIA4, EMP2, HTATIP2, FGF13, ZNF189, RNF38, ICE1, ARHGAP24, AP4M1, LAG3, PRRT4, DRC4, FUBP3, LRRN3, KRT10, NBAS, STAT3, TPI1, KDELR2,
ATCAY, RBM4B, DDX17, CLTCL1

Decreased expression (101):
IGFL3 ICAM4 LPO TNMD KCNH3 CD86 LCP2 FGF16 FOXD1 CD19 ZNF132 DDX46 MEIG1 TGFBRAP1 TDRD6 GJA4 MEP1B BMP1 TMC2 IKZF1 ETV2 EMCN HIGD1C OLAH ITGA11
TTC16 MISP3 GOLGA6L7 CPHXL2 HTR3E ANKRD55 FAM163B AQP4 GLIPR1L2 MEIOSIN S100G VAV1 GPR150 H3-7 OR56A4 ZNF365 BRICD5 SYCE3 TK1 C1QTNF3 RAB33A ZRANB3 ZNF692 ARHGAP8 CFAP96
ULK1 IL6ST-DT RREB1 ASAP3 HMGCS1 ARL9 APOBEC2 CSNK1D SDHAF2 ACTA1 MYO7A CYB5D2 ZNF691 PPIP5K2 FAM111A USP6 PIR ZBTB39 CCNE1 C11orf98 G3BP1 EXOSC4 HCN1 NIF3L1 GSKIP
KEL DDB2 LYG2 ZNF90 PHLDA1 COX20 NDUFS3 C11orf58 MFSD2B ZNF121 DNAAF8 RNASE4 COL9A1 RBFA DRP2 ZNF227 MYB BORCS7 PPTC7 ITGA7 YAP1 FAM20C FTSJ1 NKAIN2 EPS15L1
SEMA5A
